Set: Perturb_9132_KD_Epas1_SRP049514
Species: Homo sapiens
Database: Harmonizome dataset PerturbAtlas Signatures of Differentially Expressed Genes for Gene Perturbations
Description: KD perturbation targeting Epas1 in human umbilical vein endothelial cells cell line (Study accession: SRP049514) (PerturbAtlas)
Set type: gene perturbation
Association: gene-gene perturbation associations by differential expression of gene A following perturbation of gene B
Measurement: gene expression by RNA-seq

Increased expression (100):
CALU, MSRB3, PDIA4, PPP2R1B, SRPRA, BANF1, PTPN1, H1-10, SNCA, MCFD2, SLC36A1, CYRIB, SEL1L, NGRN, RBPJ, CCND3, WDR1, FARP2, CALD1, TAPT1, BOD1, NRBF2, MBTPS1, MAPKAP1, SUSD1,
CNDP2, TMEM65, UGCG, FYN, GOPC, FRMD6, KIT, RSL24D1, PTPRF, ESYT2, SBNO1, RCAN3, MED21, TADA3, TACSTD2, STX12, TUBB2A, ARL4D, ELOA, FAM32A, EEA1, UNC45A, ZBTB18, GFRA1, STAG2,
STS, LZTFL1, PYGO2, GADD45B, GPRC5B, GSDMC, PITX3, FBXL12, C1D, EIF3B, MGAT4A, RASA3, KLHL9, PLS3, CREB3L1, QDPR, UNC119B, MCRS1, AFAP1, PPP3CB, PNMA2, IAH1, CPPED1, TRMT112, KSR1,
GATC, GFUS, PCSK7, RHOB, WWTR1, ZCCHC3, ZSWIM4, GPI, MAP2K4, PTPMT1, KLF2, ANKRD1, KCTD9, MCL1, BORCS6, XRCC4, KATNAL1, PSMC3, ANKRD52, PTPN14, TOMM20, SEMA3A, SOCS5, HSP90AA1, RABGGTB

Decreased expression (100):
- EPAS1 (endothelial PAS domain protein 1)
- DIPK2A (divergent protein kinase domain 2A)
- RPRD1B (regulation of nuclear pre-mRNA domain containing 1B)
- BDH2 (3-hydroxybutyrate dehydrogenase 2)
- TMEM64 (transmembrane protein 64)
- CLDND1 (claudin domain containing 1)
- TIMCC (TIM double twin CX3C motif chaperone)
- SLURP1 (secreted LY6/PLAUR domain containing 1)
- PHYHD1 (phytanoyl-CoA dioxygenase domain containing 1)
- EIF5A2 (eukaryotic translation initiation factor 5A2)
- FAM117B (family with sequence similarity 117 member B)
- LIN52 (lin-52 DREAM MuvB core complex component)
- GCNT2 (glucosaminyl (N-acetyl) transferase 2 (I blood group))
- SLC39A6 (solute carrier family 39 member 6)
- FURIN (furin, paired basic amino acid cleaving enzyme)
- PYGM (glycogen phosphorylase, muscle associated)
- PPP1R16B (protein phosphatase 1 regulatory subunit 16B)
- TSPAN13 (tetraspanin 13)
- PCNA (proliferating cell nuclear antigen)
- TGFBR2 (transforming growth factor beta receptor 2)
- CEP68 (centrosomal protein 68)
- MMP16 (matrix metallopeptidase 16)
- NDUFC1 (NADH:ubiquinone oxidoreductase subunit C1)
- EXOC3L2 (exocyst complex component 3 like 2)
- PLA2G4A (phospholipase A2 group IVA)
- ISCA1 (iron-sulfur cluster assembly 1)
- CCDC138 (coiled-coil domain containing 138)
- TTC28 (tetratricopeptide repeat domain 28)
- RNFT1 (ring finger protein, transmembrane 1)
- COPG1 (coat protein complex I subunit gamma 1)
- L3MBTL3 (L3MBTL histone methyl-lysine binding protein 3)
- SLC25A40 (solute carrier family 25 member 40)
- GCK (glucokinase)
- WNT4 (Wnt family member 4)
- MPZL3 (myelin protein zero like 3)
- RMND5A (required for meiotic nuclear division 5 homolog A)
- NHS (NHS actin remodeling regulator)
- TFPI2 (tissue factor pathway inhibitor 2)
- QRFP (pyroglutamylated RFamide peptide)
- STEAP1 (STEAP family member 1)
- KIF16B (kinesin family member 16B)
- ZNF25 (zinc finger protein 25)
- TMEM38B (transmembrane protein 38B)
- ANKRD13A (ankyrin repeat domain 13A)
- LUM (lumican)
- TSEN2 (tRNA splicing endonuclease subunit 2)
- LGR4 (leucine rich repeat containing G protein-coupled receptor 4)
- VWA5A (von Willebrand factor A domain containing 5A)
- PLCXD2 (phosphatidylinositol specific phospholipase C X domain containing 2)
- PEG10 (paternally expressed 10)
- DCUN1D4 (defective in cullin neddylation 1 domain containing 4)
- SERPINB9 (serpin family B member 9)
- EML1 (EMAP like 1)
- MFAP3 (microfibril associated protein 3)
- BPNT1 (3'(2'), 5'-bisphosphate nucleotidase 1)
- COQ8A (coenzyme Q8A)
- ID3 (inhibitor of DNA binding 3)
- PPM1B (protein phosphatase, Mg2+/Mn2+ dependent 1B)
- ADAMTS4 (ADAM metallopeptidase with thrombospondin type 1 motif 4)
- MR1 (major histocompatibility complex, class I-related)
- CCDC17 (coiled-coil domain containing 17)
- ASB13 (ankyrin repeat and SOCS box containing 13)
- KLK2 (kallikrein related peptidase 2)
- EML6 (EMAP like 6)
- SCML2 (Scm polycomb group protein like 2)
- ANK3 (ankyrin 3)
- LFNG (LFNG O-fucosylpeptide 3-beta-N-acetylglucosaminyltransferase)
- PTDSS1 (phosphatidylserine synthase 1)
- FBXO9 (F-box protein 9)
- GCNA (germ cell nuclear acidic peptidase)
- PEAK3 (PEAK family member 3)
- ATP8B2 (ATPase phospholipid transporting 8B2)
- KCNH8 (potassium voltage-gated channel subfamily H member 8)
- TBPL1 (TATA-box binding protein like 1)
- ATP11A (ATPase phospholipid transporting 11A)
- NOL4L (nucleolar protein 4 like)
- LRBA (LPS responsive beige-like anchor protein)
- L3MBTL2 (L3MBTL histone methyl-lysine binding protein 2)
- THNSL1 (threonine synthase like 1)
- IL1RAP (interleukin 1 receptor accessory protein)
- BPNT2 (3'(2'), 5'-bisphosphate nucleotidase 2)
- PPP6R3 (protein phosphatase 6 regulatory subunit 3)
- MUC1 (mucin 1, cell surface associated)
- SLC18B1 (solute carrier family 18 member B1)
- ULK2 (unc-51 like autophagy activating kinase 2)
- ID2 (inhibitor of DNA binding 2)
- NHSL2 (NHS like 2)
- GPR180 (G protein-coupled receptor 180)
- INPP5B (inositol polyphosphate-5-phosphatase B)
- TOMM22 (translocase of outer mitochondrial membrane 22)
- TOX (thymocyte selection associated high mobility group box)
- PNPO (pyridoxamine 5'-phosphate oxidase)
- RASSF2 (Ras association domain family member 2)
- CCDC169 (coiled-coil domain containing 169)
- RND1 (Rho family GTPase 1)
- NEMF (nuclear export mediator factor)
- TAF4B (TATA-box binding protein associated factor 4b)
- G2E3 (G2/M-phase specific E3 ubiquitin protein ligase)
- DESI1 (desumoylating isopeptidase 1)
- MEGF11 (multiple EGF like domains 11)
